Organism: Homo sapiens
Source: Enrichr library LINCS L1000 Chem Pert Consensus Sigs
Set type: genes differentially expressed after treatment with a drug or compound
Resource: https://maayanlab.cloud/sigcom-lincs/#/Download

Up-regulated or higher (243):
PAX5, CD27, HOXC4, ATAD2, MAGEA6, AKR1C2, SEMA3C, PCDH9, SLCO3A1, SNCAIP, ROBO1, LAMP3, DST, GPNMB, MAGEB2, IGLL1, VEGFA, SGK1, MYO1B, CLCA2, MUC16, CXCL9, KLF5, BIK, AGTR1,
KCNJ2, SGMS1, HOXB2, CLDN1, SHTN1, RGCC, COXFA4L2, DHRS3, TGFBI, PTPN13, PRSS8, NBEA, PSMC3, KMO, STAG3, RAPGEF5, APOD, KIF23, SLC7A7, PRSS12, DLD, MRPL40, CEACAM6, FGFR2, KLF4,
CYP1A1, AVEN, ELP1, CCL13, S100A8, FANCI, STEAP1, PLEK2, GPRC5A, SYT1, PCSK1, TESC, DSG3, POU2AF1, ZNF750, DSC3, FXR1, MAGEA3, RAMP3, TCIM, ORC1, CP, FYB1, HNRNPA1, ADM,
GPR37, HMGA1, CHGB, MARCO, ESPL1, EPS8, NSG2, OSR2, ZNF185, HSPH1, RNASET2, GLUL, CA8, TPD52L1, SHB, ENPP2, HOXB6, SNX13, MAFB, MUC5B, CYP1B1, NUPR1, CAV1, IGFBP5, TACC2,
COCH, EHF, TFAP2C, AOPEP, NPY, MSMB, CHST1, CRKL, UBQLN2, PIEZO1, SLC1A5, IRF6, JUP, MAPKAPK2, FXYD3, DRC9, AMIGO2, STAP1, TRAPPC6A, PSMD2, ADCY1, MAP7, TGFA, ZNF467, MTUS1,
DMXL2, SLC27A2, FAM13A, HSPA8, ST6GAL1, MAP3K5, ZNF277, COL17A1, PERP, SLC12A2, TES, STC1, AQP3, CNPY3, S100A9, AKR1C1, MKI67, LEF1, MYO5C, SERPINF1, PLCL1, HOXC6, NRP1, TREM1, PER2,
KRT15, IPO13, F13A1, MAF, MMP9, SLC1A1, S100A10, TMPRSS4, CLGN, IQCK, DNM1, S100A14, FGFR3, ALDH1A1, IVNS1ABP, CALML4, CDC25B, CSTA, IGFBP2, FZD6, SLC31A2, CPM, CSK, CAST, NELL2,
CHMP4A, UBE2E3, GNAS, NTS, SERPINA5, GADD45A, GABRE, CPB1, TCIRG1, AGR2, COL1A2, CEMIP2, KRT81, KLK8, TPBG, E2F8, CYP26B1, WBP11, LIMS1, CFTR, RAB25, MAGEA12, CCL2, CHN1, SMPDL3A,
SLC2A1, TBX3, ANPEP, IARS2, COL6A3, POF1B, KYNU, GREB1, CEMIP, TBC1D8, SLC7A5, SLC6A14, COG5, BPIFA1, FBXO21, GRB7, CCL19, TRIM2, S100P, ATXN1, MMD, HLA-DOB, TBC1D9B, CPD, DAZAP2,
TSPYL5, MMP12, TFRC, IL18, DKK1, ZMIZ2, BANK1, TMC5, STX1A, COL15A1, UCP2, CEACAM5, CAV2, FAM168B, PLXNA1, CD40, PCM1, RNF141

Down-regulated or lower (249):
ABAT, ABCA8, ABCB1, ABCD3, ACAA2, ACKR3, ACTR10, ADCY7, ADCY9, ADD1, ADGRG6, AGT, AHCYL1, AK4, AKAP7, AKT3, ALB, ALDH8A1, ANXA6, AP1S2, ARMCX3, ASPN, ATP1A2, ATP7A, B4GALT5,
BANP, BASP1, BCHE, BHMT, BMP2, BST2, C1QTNF3, CALCA, CBS, CCNA1, CDIP1, CDO1, CELF2, CGA, CHEK2, CHIC2, CLU, COL14A1, COQ8A, COX7A2, CPB2, CRBN, CRNKL1, CRYAB, CSRP1,
CST7, CX3CR1, CXCL14, DAPK1, DHRS2, DIXDC1, DNAJA3, DNAJB14, DYNC1LI2, EDNRB, ELN, ELOVL6, ENPP1, EPHB2, FABP7, FAIM, FAM107A, FAM216A, FERMT2, FGL2, FKBP10, FLT3, FMO2, FOXN3, FSTL1,
GAL, GALNT1, GBP1, GEM, GINS1, GLA, GLIPR1, GLS, GMFB, GNA11, GOLGA8H, GOLPH3L, GPM6B, GPX1, GPX2, GPX3, GRAMD4, HEXB, HLF, HMG20B, HMGN4, HOMER1, HSPA13, ID4, IFI27,
IFI44L, IFI6, IFIT1, IFIT2, IFIT3, IFNAR2, IL32, IL7R, IMPA2, IRF8, ITGA7, JCHAIN, KAZN, KCNJ16, KCTD14, KDM5A, KIAA0753, KLHDC2, KRAS, KRT23, KRT7, LAPTM4A, LDOC1, LGMN, LIF,
LIPG, LRRC17, LSP1, LYN, LYST, MAMLD1, MBP, MCTP1, METRN, MIA, MICAL2, MT1E, MT1F, MT1H, MT1HL1, MTERF3, MYDGF, MYL12B, MYO1F, NAP1L2, NAP1L3, NAP1L4, NOL3, NPIPB3, NR4A2,
NRCAM, NRIP3, NXT1, OGN, OPHN1, OXR1, OXTR, PAK1, PCNA, PDZK1, PEG3, PLAC8, PLEKHA4, PLK2, PLXNC1, PNMA2, POSTN, PPP2R5E, PREB, PROM1, PRR5, PRUNE2, PTGER4, PTN, PTPRA,
PTPRD, RASSF4, RBP1, RCN1, RGS1, RHOB, RHOBTB1, RNF128, RSAD2, SACS, SALL1, SATB2, SCD5, SCG5, SCGB1D2, SCGB2A1, SCGB2A2, SCRG1, SEH1L, SEL1L3, SEMA6A, SETBP1, SFRP4, SLC15A2, SLC4A4,
SLC5A6, SLC75A1, SMCO4, SMTN, SNX7, SPIN1, SPINK1, SPINK2, SPON1, SPON2, SPOP, SRGN, SRPX, SYT11, TAGLN, TENT5A, TFF3, TIMM9, TLE2, TMED2, TMEM260, TMEM47, TMT1A, TNFAIP6, TNFRSF1A,
TNFSF4, TOMM34, TOR1A, TPSAB1, TPSB2, TRIM22, TRPC1, TSPO, TST, TTC28, TTC39A, TUBA1A, TUBB2B, TXNIP, UCHL1, USP14, VCAM1, VPS35, XAF1, XYLT1, ZBTB20, ZIC1, ZNF264, ZNF93

Set: Urosiol
